GSE158834 0 V 13 PALMITIC ACID HUMAN
Homo sapiens, Enrichr library RummaGEO DrugPerturbations 2025

Study: GSE158834
Set type: genes differentially expressed after treatment with a drug or compound
Resource: https://rummageo.com/

Up-regulated or higher (1264):
AACS, AAMDC, ABCB1, ABCC10, ABCF2, ABHD3, ABI1, ABITRAM, ABTB1, ACAA1, ACAA2, ACACB, ACBD7, ACO1, ACTR5, ADAMTS1, ADAMTSL4, ADARB1, ADAT2, ADGRB1, ADGRB3, ADI1, ADPRH, ADPRS, AGAP5,
AGAP6, AGFG2, AKAP13, AKTIP, ALAD, ALAS1, ALG1, ALG2, ALG5, ALPK1, ANAPC2, ANKHD1, ANKRD13A, ANKRD27, ANKRD42, AP5Z1, ARC, ARFGAP2, ARFGEF2, ARHGAP45, ARHGEF18, ARIH1, ARK2N, ARL6IP1, ARL6IP6,
ARMC1, ARMC8, ARMCX5-GPRASP2, ARRDC1, ASB16, ASB6, ASF1B, ASXL2, ATAD3B, ATF3, ATF7IP, ATF7IP2, ATG12, ATG13, ATG16L1, ATG2A, ATG4A, ATG4D, ATMIN, ATOSA, ATP11A, ATP6V0A1, ATP6V0A2, ATP6V0E1, ATP6V1C1,
ATP6V1H, ATRIP, ATRN, ATXN1L, B4GALT7, BAIAP2, BAIAP3, BBS1, BBS12, BCAN, BCAP31, BCAS1, BET1L, BEX2, BIN2, BIRC2, BLCAP, BMS1, BOD1L1, BORA, BPGM, BRCA2, BRD2, BRD8, BRMS1L,
BSDC1, BTBD10, BTG1, BTN2A1, BUD31, C15orf40, C18orf54, C19orf25, C1orf174, C1orf50, C1orf74, C20orf96, C21orf58, C2orf68, C6orf62, C6orf89, C8orf76, CACTIN, CADPS, CALCOCO2, CALR, CAPN5, CARD19, CASC3, CASP2,
CASP3, CASP8, CASP9, CATSPER4, CBFA2T2, CBX8, CC2D2A, CCAR1, CCDC127, CCDC186, CCDC22, CCDC24, CCDC28A, CCDC32, CCDC47, CCDC66, CCDC77, CCDC78, CCDC97, CCNB2, CCNDBP1, CCNF, CCNG2, CCNYL1, CCT8,
CD46, CD81, CD9, CDC23, CDC37L1, CDC6, CDCA5, CDCA8, CDH26, CDK11A, CDK11B, CDK12, CDK7, CDK8, CDKL5, CDKN2B, CDKN2D, CEBPG, CELF5, CELSR3, CENPQ, CENPU, CEP104, CEP15, CEP295,
CEP43, CEP63, CETN2, CFAP119, CFAP184, CFAP298, CHAC1, CHAMP1, CHCHD7, CHEK1, CHI3L1, CHKA, CHMP1B, CHTF8, CIB1, CKS2, CLCN7, CLINT1, CLPTM1, CLSTN1, CMTR1, CNDP2, CNEP1R1, CNNM2, CNNM4,
CNOT11, CNOT4, CNOT8, CNTRL, COA5, COA7, COG1, COL1A1, COLEC11, COLQ, COMMD9, COPS5, CORO1A, CORO1B, COX19, COX6C, CPPED1, CREBRF, CRISPLD2, CRY2, CSTF2, CSTF3, CTDP1, CTNNBIP1, CTR9,
CTRB2, CTSD, CTTNBP2NL, CWC25, CYB561A3, CYB5R1, CYLD, CYP3A5, CYRIA, CYTH2, D2HGDH, DAG1, DBI, DBR1, DCAF13, DCAF7, DCP1A, DCPS, DCT, DDHD2, DDI2, DDIAS, DDIT3, DDOST, DDX1,
DDX19A, DDX42, DEDD2, DELE1, DENND10, DEPP1, DGKQ, DGKZ, DHCR7, DHRS2, DHX29, DHX38, DISP3, DNAAF8, DNAH17, DNAJA1, DNAJA2, DNAJB1, DNAJB11, DNAJB6, DNAJB9, DNAJC11, DNAJC16, DNAJC19, DNAJC3,
DNAJC9, DNM2, DNPEP, DOK3, DOK4, DOLK, DPF2, DPH2, DROSHA, DTD1, DUSP3, DYNLL1, DYNLL2, DYRK1A, E2F1, E2F4, EBNA1BP2, EFHC1, EFNB2, EFR3A, EFR3B, EGFL7, EHD1, EHD4, EIF1AD,
EIF1B, EIF3J, EIF4EBP2, EIF4G2, EIF5A2, ELL, ELOVL4, ELP2, EMC3, EME1, ENDOV, ENGASE, ENOX2, ENPP5, ENTPD7, EOLA1, EPG5, EPM2AIP1, EPS8L1, ERCC4, ERCC5, ERCC6, ERI2, ERN1, ETV3,
EVPL, EXO5, EXOC1, EXOC8, FA2H, FAF2, FAM111A, FAM111B, FAM117A, FAM13B, FAM161B, FAM170A, FAM193B, FAM222A, FAM229A, FAM234A, FAM32A, FAM53C, FAM91A1, FANCB, FARP2, FBXL12, FBXL6, FBXO27, FBXO3,
FBXO42, FBXO45, FBXO9, FBXW2, FBXW9, FCHSD1, FEM1C, FIMP1, FITM2, FKBP15, FKBP5, FRAT1, FRG1, FRMD8, FUS, FYRD1, FZD6, GABPB2, GABRQ, GADD45B, GAK, GALT, GARNL3, GATD1, GCA,
GCC1, GCDH, GCLC, GEMIN5, GEMIN8, GET4, GFUS, GGH, GIGYF2, GIN1, GINS4, GJB7, GK, GLCCI1, GLE1, GLYCTK, GLYR1, GMIP, GMNN, GNA11, GNL2, GNS, GOLGB1, GOLPH3L, GON4L,
GORASP2, GOSR1, GOSR2, GPAT4, GPATCH1, GPATCH11, GPATCH4, GPKOW, GPR108, GPR174, GRIN3B, GRIPAP1, GRN, GTF2B, GTF3C3, GTF3C5, H1-4, H2AC11, H2AC19, H2AC25, H2AC6, H2AX, H2AZ1, H2BC11, H2BC21,
H2BC26, H3-3B, H3-5, H3-7, H3C13, H4C15, HACD2, HAP1, HARS1, HAUS1, HAUS3, HAUS7, HBEGF, HCCS, HDAC11, HEATR3, HECTD3, HEMK2, HERC1, HERC5, HERPUD1, HEXB, HEXD, HEXIM1, HFE,
HIF1AN, HINFP, HJURP, HLA-E, HMG20B, HMGCR, HMGCS1, HMGXB3, HS6ST1, HSD17B7, HSD3B7, HSDL1, HSP90AB1, HSPA14, HSPA1L, HSPA2, HSPA5, HSPA8, HSPH1, HUS1, HUWE1, HYCC2, HYOU1, ICMT, ID4,
IDH1, IDH3A, IDI1, IER5, IER5L, IFFO2, IFIH1, IFNGR1, IFRD1, IFT20, IGFALS, IGFLR1, IGHMBP2, IGIP, IKBKG, ILRUN, INIP, INPP5F, INSIG1, INTS15, INTS8, IP6K1, IP6K2, IRF7, ISCA1,
ISY1-RAB43, JMY, JUN, JUND, JUP, KANSL1L, KANSL2, KAT7, KCNC3, KCNF1, KCNJ14, KCNN4, KCTD21, KCTD5, KDSR, KHDC1, KIAA2013, KIDINS220, KIF18B, KIF1B, KIF20A, KIF4A, KIFAP3, KLF6, KLHL12,
KLHL21, KLHL24, KLHL25, KLHL36, KLHL7, KMT2A, KPNA2, LAMP1, LARP4B, LCTL, LDLR, LGALS8, LINS1, LMAN2, LMAN2L, LMBR1, LMNA, LMTK2, LOC102724428, LPIN1, LRCH4, LRIF1, LRRC3, LRRC47, LRRC8A,
LRRFIP2, LRRK1, LRTM3, LTO1, LUZP1, LYAR, LYPD3, LYSMD3, LYSMD4, LYST, LZTFL1, MAEA, MAF1, MAGEB6, MAGED4, MAGI1, MAML1, MAP1LC3A, MAP1LC3B, MAP2K2, MAP2K3, MAP2K6, MAP3K14, MAP3K3, MAPK14,
MAPK8, MAPK8IP1, MAPRE2, MARCHF4, MARCHF5, MARCHF8, MARF1, MARS2, MASTL, MAT2A, MBD1, MCM10, MCM3AP, MCOLN1, MCRIP1, MDGA2, MED25, MED28, MED29, MEX3C, MFAP3, MFN2, MFSD1, MFSD12, MFSD8,
MGAM, MIB2, MICALL2, MIGA2, MINPP1, MIS18A, MITD1, MKI67, MKNK2, MKRN1, MKS1, MLYCD, MMD2, MOGAT1, MON1B, MORC3, MORF4L2, MPHOSPH10, MPHOSPH8, MPV17L2, MPZ, MRM1, MROH1, MRPL18, MRPS23,
MRPS6, MRS2, MSMO1, MTBP, MTCH1, MTERF4, MTHFR, MTHFSD, MTM1, MTMR1, MTMR14, MTMR4, MTNAP1, MTOR, MTRF1L, MTX3, MUL1, MVK, MXD1, MXD3, MXD4, MYBL1, MYEF2, MYH14, MYL12B,
MYLK4, MYOZ1, MYT1, NAA10, NABP1, NADK, NADSYN1, NARS1, NATD1, NCF1, NCOA3, NCOA4, NCOA5, NDOR1, NDUFA8, NDUFB11, NDUFV3, NECAP2, NEMP1, NFRKB, NFYA, NGFR, NHERF1, NIPAL2, NKAPD1,
NLRP2B, NMNAT1, NMT2, NOAZFP, NOL6, NOL8, NOMO1, NOP14, NOP16, NOP56, NPC1, NPHP4, NPTX2, NRBP1, NSDHL, NSFL1C, NSMCE3, NUDT19, NUP188, NUP98, NXF1, OAT, OCEL1, OGA, OPTN,
OR10K1, OR2F1, OR52I2, OR56A4, ORC6, OSBPL11, OSER1, OSTF1, OTUB1, P2RY10, PABIR1, PACRGL, PAIP2, PARK7, PARP16, PARP4, PBXIP1, PCDH10, PCDH9, PCDHA3, PCF11, PCNA, PCSK7, PCYOX1, PCYT1A,
PDCD7, PDE4DIP, PDPK1, PDPR, PDZD2, PDZD8, PEA15, PEAK1, PEX16, PFDN1, PGAP1, PGBD2, PGM3, PGR, PHAF1, PHF20L1, PHF8, PHGDH, PHKG2, PHRF1, PI4K2A, PIGA, PIGG, PIGH, PIK3C3,
PIK3R3, PINK1, PIP5K1C, PLEKHH2, PLEKHM1, PLIN4, PM20D1, PMP22, PNO1, PNPLA2, PNPLA4, PNPLA8, POC1A, POC5, POLG2, POLGARF, POLR2C, POLR3A, PPFIA1, PPID, PPIL1, PPM1B, PPP1R37, PRDM2, PRKCB,
PRMT9, PROB1, PROC, PROSER1, PRPF38A, PRPF4, PRRG1, PRSS37, PSMD2, PSMD8, PSME3IP1, PSMG1, PSTK, PTCD2, PTDSS1, PTER, PTGES2, PTPN1, PTTG1IP, PUDP, PUS3, PXDN, PXMP4, PYDC1, PYGO2,
QSOX1, QSOX2, QTRT2, R3HCC1L, RAB1A, RAB42, RABGGTB, RABIF, RANBP10, RANBP3, RANBP6, RAP1GAP2, RAP2A, RAPH1, RAPSN, RASSF1, RBBP6, RBL1, RBM10, RBM15, RBM17, RBM22, RBM42, RBM4B, RBM5,
RBMX2, RBP7, RCBTB2, RECK, RELCH, RER1, RETREG3, RETSAT, REXO4, RFESD, RHOB, RHPN1, RIMOC1, RIOK1, RIOK2, RIOK3, RIPK2, RMC1, RMP24, RNASEH2A, RNASEH2B, RNASEH2C, RNF113A, RNF122, RNF13,
RNF141, RNF20, RNF38, RNF6, RNMT, ROCK1, RPGR, RPN1, RPUSD1, RRAGC, RRP12, RRP8, RRP9, RSPH3, RSPRY1, RSRP1, RTF1, RTN4, RUFY1, SAAL1, SACK1D, SAP130, SAR1B, SBDS, SC5D,
SCAF1, SCAF4, SCAMP2, SCAND3, SCGB1D1, SCN3B, SDF2, SDR42E2, SEC16A, SEC23B, SEC23IP, SEC24C, SEC61A1, SELENOK, SELENOS, SENP2, SEPHS2, SEPSECS, SERINC1, SERPINI1, SERTAD1, SETD2, SETD4, SEZ6L2, SFXN2,
SGTA, SH3D19, SHCBP1, SIK2, SIKE1, SIN3B, SIRAL1, SIRT6, SIRT7, SKA1, SKI, SLC12A6, SLC20A2, SLC22A1, SLC25A14, SLC25A15, SLC25A20, SLC25A27, SLC25A4, SLC25A44, SLC26A6, SLC27A1, SLC29A3, SLC30A6, SLC31A1,
SLC35A2, SLC35B1, SLC35B3, SLC36A1, SLC38A12, SLC38A7, SLC38A9, SLC39A6, SLC39A7, SLC45A4, SLC5A1, SLC67A2, SLC7A11, SLC9A1, SLC9A7, SLC9D1, SLF2, SLIT2, SLU7, SMC6, SMIM44, SMPD1, SNAPC4, SNF8, SNPH,
SNRNP200, SNX15, SNX8, SOAT2, SORBS1, SOX4, SPACA9, SPAG9, SPANXD, SPCS2, SPEF2, SPG7, SPMAP2L, SPNS1, SPOUT1, SPTAN1, SPTBN4, SPTY2D1, SQLE, SRP19, SRPRA, SRPRB, SRSF6, SS18, STAT1,
STIL, STIMATE-MUSTN1, STK38, STN1, STOM, STOML1, STRIT1, STS, STXBP2, SUCO, SUGP1, SUGT1, SUPT4H1, SUPT5H, SUPT6H, SURF1, SURF6, SYN1, SYNJ1, SYNM, TAF11, TAF1C, TAF3, TAF4B, TAF8,
TAOK2, TAOK3, TARS3, TAS1R3, TASOR2, TBC1D13, TBC1D20, TBL2, TCAF2, TCHP, TECTA, TEDC1, TERF2, TERF2IP, TESK2, TEX14, TEX2, TEX261, TEX54, TFB2M, TFDP2, TFRC, TGOLN2, THNSL2, THY1,
TICRR, TIGD2, TIMM44, TJAP1, TM2D2, TMBIM1, TMCO1, TMEFF2, TMEM128, TMEM175, TMEM177, TMEM18, TMEM184C, TMEM187, TMEM192, TMEM198, TMEM216, TMEM25, TMEM33, TMEM39A, TMEM41A, TMEM50B, TMEM86A, TMEM86B, TMEM87A,
TMEM97, TMX3, TNFAIP1, TOR1B, TPCN2, TPGS2, TPMT, TPRA1, TPRG1L, TPRN, TRA2A, TRA2B, TRAF6, TRAFD1, TRAIP, TRAM2, TRAPPC10, TRAPPC2L, TRAPPC8, TRIM36, TRIM4, TRIM52, TRIM62, TRIM66, TRIM68,
TRMT2B, TRNT1, TSC1, TSR2, TSSC4, TSSK3, TSTD2, TTC1, TTC14, TTC17, TTC7A, TTF1, TTPAL, TTR, TUBB2A, TUBB3, TUBB4B, TUBE1, TUBGCP2, TUBGCP4, TUFT1, TXK, TXNIP, TXNL1, TXNL4A,
TXNL4B, TYK2, TYW1B, UBAP2, UBC, UBE2A, UBE2Q1, UBE4A, UBFD1, UBIAD1, UBN1, UBN2, UBR2, UCHL3, UEVLD, UFM1, UFSP2, ULBP1, UMPS, UNC119, URB1, USP20, USP37, USP49, USPL1,
UTP14A, UTP23, UTP25, UXS1, VAMP3, VCP, VCPIP1, VDR, VMAC, VMP1, VN1R1, VPS16, VPS4B, VSIG2, VTI1A, WAPL, WASHC2A, WASHC2C, WDCP, WDR11, WDR37, WDR45, WDR47, WDR55, WDR73,
WFS1, WHAMM, WIPF2, WIPI1, WIPI2, WNK2, WNK3, WNK4, WRAP73, XAB2, XPA, XRRA1, YIPF5, YJEFN3, YJU2B, YKT6, YTHDC1, YWHAG, ZBTB11, ZBTB40, ZBTB43, ZBTB44, ZBTB48, ZBTB5, ZBTB9,
ZCCHC14, ZDHHC9, ZER1, ZFP41, ZFR, ZFYVE27, ZFYVE28, ZIK1, ZKSCAN2, ZKSCAN4, ZMAT2, ZNF100, ZNF107, ZNF112, ZNF181, ZNF200, ZNF207, ZNF212, ZNF213, ZNF214, ZNF222, ZNF226, ZNF227, ZNF229, ZNF23,
ZNF24, ZNF250, ZNF263, ZNF273, ZNF276, ZNF28, ZNF280C, ZNF283, ZNF317, ZNF320, ZNF331, ZNF334, ZNF367, ZNF429, ZNF43, ZNF433, ZNF443, ZNF445, ZNF45, ZNF470, ZNF480, ZNF493, ZNF501, ZNF507, ZNF518A,
ZNF525, ZNF540, ZNF563, ZNF566, ZNF570, ZNF577, ZNF585A, ZNF595, ZNF621, ZNF66, ZNF671, ZNF682, ZNF696, ZNF700, ZNF701, ZNF707, ZNF708, ZNF726, ZNF730, ZNF738, ZNF761, ZNF765, ZNF778, ZNF780A, ZNF789,
ZNF813, ZNF823, ZNF83, ZNF85, ZNF888, ZNF91, ZNF93, ZNG1A, ZPR1, ZRANB1, ZRANB2, ZSCAN16, ZSCAN9, ZSWIM3

Down-regulated or lower (399):
STON2, SINHCAF, DACT1, DCBLD1, NTN1, SGPP2, ANO6, CTBP2, ADAMTS3, PLEKHA2, ENAH, TRIM65, P4HA1, KRT8, POLR1A, CAMKK1, MPDU1, BRI3BP, BCAR3, MAP3K20, PTPN14, ZIC5, LOX, GNAZ, APOBEC3C,
NR2F1, BCL2, UBE2G1, IGF2BP2, AMOTL1, MAP2K4, RHOU, DRG2, INKA2, YWHAE, ZMYM3, FDFT1, TRIM8, CBX6, STRN3, FLII, SOCS2, TSPAN12, SALL2, TNFRSF11A, LZTS2, EPHA4, BNIP3, PARP8, COPS3,
ATPAF1, CDK6, GDF11, AGPAT5, MYOM2, JCAD, IL17D, ZNF536, TLE3, PLEKHG3, IL20RA, ID2, TUSC3, PYGL, BAZ1A, MSX2, ZFX, PNMA2, HOXC4, DLX1, NCOA2, CACHD1, CALCB, FZD9, MYO1B,
ENTREP3, TRIB2, BMP2, PNPLA6, KBTBD11, CHST11, ID3, AKT3, TTC28, PAX9, HOXA10, TTC9, B4GALT5, NEFL, TSR1, VCAN, SCMH1, NXPH4, RHOBTB1, KMT5A, KCNJ8, TOX3, CCND1, TIMELESS, TNFRSF10A,
CFH, UNC5D, ZNF747, HECTD1, TSC22D3, TMED10, HNRNPDL, NDUFS2, SAMD1, MCC, LONRF1, BOC, FAM234B, GTF2IRD1, CTC1, CCAR2, CD24, NDNF, ZEB2, POGLUT3, PITPNA, TSHZ1, BCOR, EDARADD, HOXC13,
RAI14, GALP, DDR2, TMTC1, NIN, EIF4B, CAMK2N1, SDHC, NCOA3, SIPA1L1, IFNLR1, PITPNM2, ZNF395, MSI1, YBX3, MSRB3, BACH2, TENM3, FZD7, ADCY1, RNF145, ASPNAT, TP53BP1, LYPD1, TLE5,
UBTF, ADAMTS5, PRPF8, FSTL1, ARHGEF40, HOXA5, CFAP97, ARID5B, IRX3, ARAP2, ALDH2, CSPG5, BMP7, RAB34, AGPAT3, PTPN9, ZHX2, TMEM106C, RABEP1, PPP2R2A, HHIP, RUNX1T1, PPP1R12C, GSTP1, CAPN1,
RAPGEF5, BTBD7, GRAMD1A, EPN2, PCOLCE2, STEAP2, CDH19, CD276, APOBEC3F, TRIP6, DHX33, DPYSL2, GPRC5A, SSBP3, NSD1, CHD3, PRTG, EBF2, PCCB, HOXB6, CERK, LRFN4, XPOT, SACK1B, CD99,
SEMA3D, CNN3, ID1, LPCAT1, P3H3, RFTN1, BTBD2, CHMP4C, ZBTB47, PFAS, GNG12, TRIB1, PCM1, SYT6, SLC25A1, PSD3, NUAK1, GLI3, SLC7A2, MYH10, KIF26B, PDGFC, SART3, NRP1, ZNF521,
PXDC1, ZBTB4, SAT2, BCL7A, SLC12A7, TLCD3A, RHOBTB3, CNOT7, ARID2, HEY1, PTCHD1, SOX11, RHBDL3, SIX1, LRFN1, EXTL3, B4GAT1, EGLN3, SAMD11, PATZ1, SYNGR1, SMIM44, MICALL1, CHD4, SLC25A11,
PRAME, LONRF3, ARHGEF2, ITGA4, BMPR1A, EGFR, RAB15, NRDE2, TNRC18, OLFML2B, SLTM, TMTC2, BTBD3, YAP1, HMGA2, ZNF503, ELAVL2, ERO1A, NUP88, DCTN6, STXBP6, WNT5A, PMEPA1, SETD7, PLEKHO1,
TTC19, LEPROTL1, HOXA3, DGKH, PHF23, ZNF853, ULK2, KAT6B, GRB10, ZBTB7B, EIF3L, CBX2, FADS2, XPO7, KDM2B, GSE1, UBE2E1, TMEM132E, HRK, HOXD10, FGFR2, CHST3, ZNF608, EPHB4, SPART,
FOXA1, SPTBN2, RAB31, CTTNBP2, KCTD15, KPNA5, DLC1, SERTAD4, GLS2, JAG1, SOX12, SULT1A1, SCO1, SLC38A1, PELP1, RTL6, DCAF5, MYO1E, MARCKS, GEMIN4, NFATC4, MANEAL, SMAD9, OXA1L, FAM20C,
SACK1H, SMAD6, DERA, SLC39A1, ABR, CTSB, MTMR7, MPRIP, BCAT1, RASSF8, CABIN1, HOXB9, MFHAS1, FKBP10, MAPK1, RORA, HOXB5, TRAF3, SKAP2, LIMCH1, ZNF462, AFF2, PFN2, WNT5B, NCOR1,
TMSB4X, ZC3H14, NHSL1, ENPEP, PFKP, HOXB2, GATA4, TM9SF1, BACE2, PRKCH, UNC13A, S1PR1, RGMA, SIRPA, EIF4A1, FURIN, FOXM1, SMAD7, CDH15, PLXNA2, RARB, FZD1, UBR5, LAMB1, PHLDB2,
PRDM6, PBX2, IFI16, BCR, EPHA2, PAFAH1B1, ITGAV, GOLPH3, ZYG11A, DTD1, CARS2, MLLT10, CXXC4, TYRO3, SATB1, BLMH, AK4, NEFM, ITPK1, ZBTB1, RND2, DRAM2, UBL4A, COL2A1
